Organism: Homo sapiens
Source: Harmonizome dataset LINCS L1000 CMAP Signatures of Differentially Expressed Genes for Small Molecules
Set type: small molecule perturbation
Association: gene-small molecule associations by differential expression of gene following small molecule perturbation
Measurement: gene expression by L1000 assay

Increased expression (20):
- 1060P11.3
- ASRGL1 (asparaginase and isoaspartyl peptidase 1)
- DLK1 (delta like non-canonical Notch ligand 1)
- GMPR (guanosine monophosphate reductase)
- H2BC8 (H2B clustered histone 8)
- HMGCS1 (3-hydroxy-3-methylglutaryl-CoA synthase 1)
- INSIG1 (insulin induced gene 1)
- KANK1 (KN motif and ankyrin repeat domains 1)
- LEF1 (lymphoid enhancer binding factor 1)
- MAFF (MAF bZIP transcription factor F)
- MSMO1 (methylsterol monooxygenase 1)
- NEFH (neurofilament heavy chain)
- RPS4Y1 (ribosomal protein S4 Y-linked 1)
- SCD (stearoyl-CoA desaturase)
- SCGB1D2 (secretoglobin family 1D member 2)
- SCGB2A1 (secretoglobin family 2A member 1)
- SCUBE2 (signal peptide, CUB domain and EGF like domain containing 2)
- SERPINB2 (serpin family B member 2)
- SERPINI1 (serpin family I member 1)
- TRIB2 (tribbles pseudokinase 2)

Decreased expression (6):
- NFIB (nuclear factor I B)
- TAGLN2 (transgelin 2)
- CXCL8 (C-X-C motif chemokine ligand 8)
- KRT7 (keratin 7)
- XIST (X inactive specific transcript)
- PEBP1 (phosphatidylethanolamine binding protein 1)

Set: BRD-K33676730_-666_MCF7_6.0_h_10.0_um
